Gene set: Rna-Sequencing Tle3-Deficient Beige Adipocytes GSE116894 1
Species: Mus musculus
Database: Enrichr library RNAseq Automatic GEO Signatures Mouse
Study: GSE116894
Set type: genes differentially expressed between conditions of a GEO RNA-seq study

Up-regulated or higher (250):
6430571L13Rik, Acaa2, Acacb, Acad10, Acer3, Acy3, Adam11, Adap1, Add3, Adh1, Adissp, Adrb1, Afg1l, Agpat2, Akr1b1, Aldh4a1, Ankrd9, Apoc1, Apoo, Aqp1, Arap1, Arhgap26, Atf2, Atf5, Atp1a2,
Atp5f1d, Atp5mf, Atp5mj, Atp5pd, BC004004, Bcat2, Blcap, Cbx4, Cdip1, Cecr2, Chchd10, Chchd3, Chchd4, Chchd7, Chpt1, Chrdl1, Cib2, Cidea, Cisd1, Cisd3, Clmb, Cmbl, Coa5, Col27a1, Coq5,
Coq8a, Cotl1, Cox10, Cox5a, Cox7a1, Cox8a, Cox8b, Coxfa4, Cpn2, Cpt1b, Crip2, Cyp26b1, Ddo, Des, Dgat2, Dlk1, Dnajc19, Gpt, Dysf, Eci1, Efnb1, Eif4e3, Eln, Emc6, Esrra,
Esrrg, Fabp3, Fam13a, Fastkd1, Flrt1, Fmod, Fndc5, Fxyd1, Cycs, Gm10123, Gm4459, Gm9892, Gmps, Gpd1, Gypc, Hadhb-ps, Hibch, Hint2, Hspe1, Idh3a, Igf1, Igfbp4, Impdh1, Isca2, Itga1,
Itpr2, Jarid2, Kdg4, Kmt5c, Lctl, Ldb3, Ldhb, Lep, Letmd1, Lmcd1, Lrpprc, Lsm3, Ltbp2, Map2, Mb, Mccc1, Mcrip2, Mdh1, Mib2, Mmachc, Mme, Mocs2, Mpc2, Mrpl13, Mrpl15,
Mrpl20, Mrpl30, Mrpl46, Mrpl51, Mrpl55, Mrs2, Mtch2, Mtfp1, Mtfr1l, Mtpap, Mtres1, Mtx1, Mtx2, Myo5b, Ncan, Ndufa11, Ndufa12-ps, Ndufa13, Ndufa5, Ndufa6, Ndufa8, Ndufa9, Ndufaf4, Ndufb10, Ndufb11,
Ndufb2, Ndufb4, Ndufb4c, Ndufb5, Ndufb6, Ndufb7, Ndufb8, Ndufc1, Ndufs4, Ndufs5, Ndufs6, Ndufs7, Ndufs8, Ndufv2, Nol4l, Nop10, Nrip2, Ogdh, Oplah, Orm1, Osbpl1a, Pafah2, Pald1, Paqr4, Pck1,
Pcolce2, Perm1, Pex2, Phyh, Pkn1, Plaat3, Ppa1, Ppara, Ppargc1a, Ppargc1b, Ppp1r3b, Prdm11, Prdx3, Prelid3b, Psmb2, Psme2, Ptcd2, Ptger1, Ptp4a3, Qrsl1, Rab5c, Rasl12, Rbm38, Rdh13, Reep6,
Retn, Rhot2, Rmdn1, Rnd2, Rtn4ip1, S100a1, S100a13, Sdhb, Sephs2, Sfrp1, Sfrp2, Sh2b2, Sirt3, Slc25a11, Slc25a12, Slc25a4, Slc25a5, Slco4a1, Smoc1, Snx21, Sod2, Sparcl1, Strip2, Sucla2, Suclg1,
Sulf2, Tbc1d16, Tfrc, Thrsp, Timm17a, Timm50, Timm8a1, Tle3, Tle5, Tmem120b, Tmem147, Tmem182, Tomm5, Tsc22d1, Tspan18, Tspo, Tst, Ube2a, Ucp1, Ucp2, Uqcrb, Vamp1, Wars1, Zfp160, Zfp703

Down-regulated or lower (250):
5031439G07Rik, Adam12, Adamts2, Adcy5, Aff4, Agpat4, Akr1c14, Alpl, Ank, Ar, Arhgap18, Arhgap27, Aspn, Atp1a1, Atp5mc3, B3galnt1, Bdnf, Bltp3b, Bmf, Bnc2, Btg1, C3, C4b, Ca12, Cacna2d1,
Ccdc3, Cd164, Cd44, Cdc42se1, Cdh11, Cfh, Chst11, Cilk1, Col4a5, Col5a3, Cp, Cped1, Cryab, Ctla2a, Ctsb, Dcn, Dhrs9, Dkk2, Dkk3, Dock8, Dpy19l1, Dram1, Ece1, Egfr, Emb,
Emilin2, Enpep, Enpp2, Nbl1, Epb41l3, Epha3, Ermp1, Errfi1, Esm1, Esyt2, Extl3, Eya1, Fam110c, Faxdc2, Fgf2, Fgf7, Fgl2, Flot1, Flrt2, Fmo2, Fmo4, Fn1, Fosl2, Foxc1, Fst,
Gas6, Gja1, Glg1, Gm15583, Gmds, Gpt2, Gpx3, Greb1, Grem2, Gyg1, H6pd, Has2, Heatr5a, Hif1a, Hmga2, Hp, Htra1, Id2, Igf2bp2, Il1r1, Il1rl1, Il1rn, Il4ra, Il6ra, Inhba,
Ipo4, Irf4, Irs1, Itih2, Itpripl1, Jak2, Kank2, Elk3, Kif3a, Klf6, Lamb1, Ldlr, Lgals3, Lgr6, Lpar1, Lrg1, Lrrc8c, Lrrc8e, Lum, Maff, Maoa, Gck, Mark1, Mast2, Mef2a,
Hgf, Mgp, Mmd2, Mmp19, Mmp3, Morc4, Mtcl1, Mtcl2, Mybl2, Myh14, Myo18a, Myom1, Nabp1, Nav2, Ncam1, Neb, Neo1, Net1, Nid1, Nkain1, Nova1, Npnt, Nr4a1, Nras, Nrip1,
Nudt4, Ogn, Omd, P4ha3, Pappa, Pcdh9, Pde3a, Pde5a, Pdk4, Peak1, Peg10, Pi15, Pknox2, Plau, Plekhh3, Plekhm1, Plod2, Pls3, Pnrc1, Prkca, Prrx1, Cap1, Ptgs2, Ptpn5, Ptprk,
Ptprn, Qsox1, Rab12, Rab7b, Rbpms, Rdh10, Rftn1, Rgs3, Rhoj, Rnf144b, Rnf150, Runx1, Rxra, Rybp, Sdc4, Sec24d, Sema3a, Sema3d, Sema4b, Septin8, Serpinb2, Sfrp4, Sgk1, Sgms2, Sh3bgrl2,
Slc12a4, Slc13a3, Gda, Slc25a24, Slc39a1, Slco5a1, Smo, Smtnl2, Socs2, Spon1, Sqstm1, Stat3, Stat5a, Stc1, Steap2, Stx2, Stxbp5, Synpo, Tacc1, Tbc1d2b, Tbl1x, Tcim, Tgfbr2, Tgfbr3, Tgm2,
Thbd, Thbs1, Thbs2, Thsd4, Thy1, Tlcd4, Tlr4, Tmem100, Tmem86a, Tnfaip6, Tpbg, Trabd2b, Traf3ip2, Trps1, Txndc5, Ube2r2, Ubqln2, Uhrf2, Uroc1, Vcan, Zbtb38, Zfp804a, Zmiz1, Znhit6, Zxdc
